# BRD-A47714657_2-methoxy-5-((6-methoxy-1,2,3,4-tetrahydroisoquinolin-1-yl)methyl)phenol KCR-2_VCAP_6.0_h_10.0_um

Organism: Homo sapiens
Source: Harmonizome dataset LINCS L1000 CMAP Signatures of Differentially Expressed Genes for Small Molecules
Set type: small molecule perturbation
Association: gene-small molecule associations by differential expression of gene following small molecule perturbation
Measurement: gene expression by L1000 assay

Increased expression (28):
PELI1, CASP1, SCGB1D2, DEPP1, ROBO1, NFE2L2, RGCC, CSRP2, FILIP1L, PECAM1, IGFBP7, JAG1, CORO1A, 1060P11.3, ETS2, KCTD12, HMGCS1, VWF, FAM107A, CD3D, CD93, RGS5, MAN1A1, IFNAR1, FGFR3,
SNX7, SPRED2, IFI16

Decreased expression (12):
TMPRSS2 NPY KYNU GNAS CCNI ARL6IP5 ATP1B1 CYP1B1 CHPT1 PPIG CA12 POLR2I
